Organism: Homo sapiens
Source: Enrichr library LINCS L1000 Chem Pert
Set type: genes differentially expressed after treatment with a drug or compound
Resource: https://clue.io/

Up-regulated or higher (141):
AARS1, ADGRG1, ADRA1A, AKR1A1, ANKRD12, APMAP, ARHGEF10, ASB4, ASPN, ATN1, ATP2C1, ATP6V0E1, BAZ2A, BICD2, CACYBP, CAD, CAST, CCDC30, CCND2, CEP76, CHRNA2, CPD, CTNNAL1, CYP2C9, DCAF11,
DLGAP2, DNMT1, DTNA, DUSP6, DUSP7, EPHX2, FAM234B, FBXO24, GFUS, GNRHR, GRB7, GTPBP8, HDGFL3, HIC2, HOMER2, HTR3A, ICOS, IER3, IGF1R, IGHM, IGHMBP2, IGKC, IL16, IL6ST, INF2,
ISL1, ITGA5, ITGA6, ITGB1BP1, ITGB3BP, ITPR1, JAG2, KAT7, KATNA1, KCNJ12, KCNJ5, KCNMA1, KDM4A, KNG1, LAP3, LMO4, LOC100499177, MAMLD1, MBNL1, MDN1, MEAK7, MIS18A, MLN, MLNR, MMP2,
MOCS2, MOG, MPZL1, MSX1, MVB12B, NASP, NFKBIB, NPHS1, NPR1, NR3C1, NRP2, NRXN2, NUDT9, OAT, OCEL1, ODAD2, ORC1, P2RY13, PARM1, PDE3B, PNLIPRP2, PPBP, PPFIBP2, PPIA, PPP2R5D,
PPP6R1, PRKX, PRR14, PRX, PSG3, PSMD10, PTMA, QPCT, RBKS, RELB, RNF167, SFRP1, STK17A, SYT11, TAPBPL, TAX1BP1, TBX10, TCP11L1, TCTN1, TFEB, TGM1, TGM2, TM6SF1, TM9SF1, TNFRSF11B,
TOMM34, VEGFA, WASHC3, WSB1, WWC2, XK, ZBTB24, ZNF329, ZNF783, ZNF787, ZNF79, ZNHIT2, ZNHIT3, ZNHIT6, ZSCAN12, ZYX

Down-regulated or lower (83):
- ABCF3 (ATP binding cassette subfamily F member 3)
- ACVR2B (activin A receptor type 2B)
- AGRN (agrin)
- AKR1C1 (aldo-keto reductase family 1 member C1)
- ALDH6A1 (aldehyde dehydrogenase 6 family member A1)
- AMIGO2 (adhesion molecule with Ig like domain 2)
- ANXA11 (annexin A11)
- APBA1 (amyloid beta precursor protein binding family A member 1)
- APOC4 (apolipoprotein C4)
- ARHGAP35 (Rho GTPase activating protein 35)
- ARL2BP (ARF like GTPase 2 binding protein)
- ARPP19 (cAMP regulated phosphoprotein 19)
- ASGR2 (asialoglycoprotein receptor 2)
- ASMT (acetylserotonin O-methyltransferase)
- ATF7IP (activating transcription factor 7 interacting protein)
- ATG3 (autophagy related 3)
- ATP4A (ATPase H+/K+ transporting subunit alpha)
- ATP6V0A2 (ATPase H+ transporting V0 subunit a2)
- BATF (basic leucine zipper ATF-like transcription factor)
- BCAT1 (branched chain amino acid transaminase 1)
- BEX4 (brain expressed X-linked 4)
- BMAL1 (basic helix-loop-helix ARNT like 1)
- BRF1 (BRF1 general transcription factor IIIB subunit)
- C14orf93 (chromosome 14 open reading frame 93)
- C6orf62 (chromosome 6 open reading frame 62)
- CACNA1I (calcium voltage-gated channel subunit alpha1 I)
- CACNB1 (calcium voltage-gated channel auxiliary subunit beta 1)
- CAPRIN2 (caprin family member 2)
- CCL18 (C-C motif chemokine ligand 18)
- CCL5 (C-C motif chemokine ligand 5)
- CD164 (CD164 molecule)
- CD58 (CD58 molecule)
- CD86 (CD86 molecule)
- CDHR1 (cadherin related family member 1)
- CENPS (centromere protein S)
- CEP83 (centrosomal protein 83)
- CHKA (choline kinase alpha)
- CMPK1 (cytidine/uridine monophosphate kinase 1)
- CNTLN (centlein)
- CPNE3 (copine 3)
- CSNK2A1 (casein kinase 2 alpha 1)
- CSPG4 (chondroitin sulfate proteoglycan 4)
- CYP51A1 (cytochrome P450 family 51 subfamily A member 1)
- DHRS2 (dehydrogenase/reductase 2)
- DLK2 (delta like non-canonical Notch ligand 2)
- DNAJC4 (DnaJ heat shock protein family (Hsp40) member C4)
- DNAJC9 (DnaJ heat shock protein family (Hsp40) member C9)
- DSG2 (desmoglein 2)
- EGR4 (early growth response 4)
- EHMT1 (euchromatic histone lysine methyltransferase 1)
- ELAVL4 (ELAV like RNA binding protein 4)
- EPOR (erythropoietin receptor)
- ESRRA (estrogen related receptor alpha)
- ETV6 (ETS variant transcription factor 6)
- EVA1B (eva-1 homolog B)
- EXT2 (exostosin glycosyltransferase 2)
- FAM163A (family with sequence similarity 163 member A)
- FGA (fibrinogen alpha chain)
- FGFR2 (fibroblast growth factor receptor 2)
- H2AC11 (H2A clustered histone 11)
- H4C4 (H4 clustered histone 4)
- HADHB (hydroxyacyl-CoA dehydrogenase trifunctional multienzyme complex subunit beta)
- HCG4B (HLA complex group 4B)
- HFE (homeostatic iron regulator)
- HROB (homologous recombination factor with OB-fold)
- IGFBP1 (insulin like growth factor binding protein 1)
- LAMB4 (laminin subunit beta 4)
- LINC00574 (long independently transcribed non-coding RNA 574)
- PLEKHJ1 (pleckstrin homology domain containing J1)
- PLXND1 (plexin D1)
- PRKACA (protein kinase cAMP-activated catalytic subunit alpha)
- PTGS1 (prostaglandin-endoperoxide synthase 1)
- PUM2 (pumilio RNA binding family member 2)
- PVRIG (PVR related immunoglobulin domain containing)
- RETREG2 (reticulophagy regulator family member 2)
- RPN1 (ribophorin I)
- RREB1 (ras responsive element binding protein 1)
- RRN3 (RNA polymerase I transcription factor RRN3)
- SLC26A1 (solute carrier family 26 member 1)
- SLC35F6 (solute carrier family 35 member F6)
- SPP1 (secreted phosphoprotein 1)
- TBP (TATA-box binding protein)
- YJU2 (YJU2 splicing factor homolog)

Gene list: CPC003 VCAP 24H-enrofloxacin-10.0
